LJP008 HT29 24H-entinostat-1.11
Homo sapiens, Enrichr library LINCS L1000 Chem Pert

Set type: genes differentially expressed after treatment with a drug or compound
Resource: https://clue.io/

Up-regulated or higher (51):
- ACKR3 (atypical chemokine receptor 3)
- ACTN1 (actinin alpha 1)
- AK4 (adenylate kinase 4)
- ALDH1A1 (aldehyde dehydrogenase 1 family member A1)
- AMIGO2 (adhesion molecule with Ig like domain 2)
- ANXA6 (annexin A6)
- AOX1 (aldehyde oxidase 1)
- AQP3 (aquaporin 3 (Gill blood group))
- CALD1 (caldesmon 1)
- CBR3 (carbonyl reductase 3)
- CCN2 (cellular communication network factor 2)
- CDKN1A (cyclin dependent kinase inhibitor 1A)
- CHIC2 (cysteine rich hydrophobic domain 2)
- CRELD2 (CRELD disulfide isomerase 2)
- CRISP3 (cysteine rich secretory protein 3)
- CTSL (cathepsin L)
- DIPK1A (divergent protein kinase domain 1A)
- DNAJC15 (DnaJ heat shock protein family (Hsp40) member C15)
- FOLR1 (folate receptor alpha)
- GLRX (glutaredoxin)
- HSPB1 (heat shock protein family B (small) member 1)
- IER3 (immediate early response 3)
- KLF10 (KLF transcription factor 10)
- KRT14 (keratin 14)
- KRT6B (keratin 6B)
- LHX2 (LIM homeobox 2)
- LITAF (lipopolysaccharide induced TNF factor)
- MEGF9 (multiple EGF like domains 9)
- MFAP5 (microfibril associated protein 5)
- MYO6 (myosin VI)
- NIPSNAP1 (nipsnap homolog 1)
- PERP (p53 apoptosis effector related to PMP22)
- PLPP3 (phospholipid phosphatase 3)
- PPP1R3C (protein phosphatase 1 regulatory subunit 3C)
- PRAME (PRAME nuclear receptor transcriptional regulator)
- RECK (reversion inducing cysteine rich protein with kazal motifs)
- RPS6KA1 (ribosomal protein S6 kinase A1)
- RUNX1 (RUNX family transcription factor 1)
- S100A14 (S100 calcium binding protein A14)
- SFN (stratifin)
- SLC2A3 (solute carrier family 2 member 3)
- SOCS2 (suppressor of cytokine signaling 2)
- STOM (stomatin)
- STXBP1 (syntaxin binding protein 1)
- TCN1 (transcobalamin 1)
- THBS1 (thrombospondin 1)
- TSPAN4 (tetraspanin 4)
- TUBA1A (tubulin alpha 1a)
- VAT1 (vesicle amine transport 1)
- WDTC1 (WD and tetratricopeptide repeats 1)
- ZNF185 (zinc finger protein 185 with LIM domain)

Down-regulated or lower (32):
- GTPBP8 (GTP binding protein 8)
- CYTIP (cytohesin 1 interacting protein)
- BCAT1 (branched chain amino acid transaminase 1)
- MATN2 (matrilin 2)
- MCCC2 (methylcrotonyl-CoA carboxylase subunit 2)
- RXYLT1 (ribitol xylosyltransferase 1)
- HLA-DQA1 (major histocompatibility complex, class II, DQ alpha 1)
- FSD1 (fibronectin type III and SPRY domain containing 1)
- DMAC2L (distal membrane arm assembly component 2 like)
- MRPS35 (mitochondrial ribosomal protein S35)
- NID2 (nidogen 2)
- ALCAM (activated leukocyte cell adhesion molecule)
- TP53 (tumor protein p53)
- PRDX2 (peroxiredoxin 2)
- HACD3 (3-hydroxyacyl-CoA dehydratase 3)
- RPP38 (ribonuclease P/MRP subunit p38)
- RGS2 (regulator of G protein signaling 2)
- HMGCS2 (3-hydroxy-3-methylglutaryl-CoA synthase 2)
- MECOM (MDS1 and EVI1 complex locus)
- NCAPD3 (non-SMC condensin II complex subunit D3)
- PXMP2 (peroxisomal membrane protein 2)
- NR2F2 (nuclear receptor subfamily 2 group F member 2)
- SLC27A2 (solute carrier family 27 member 2)
- ATG3 (autophagy related 3)
- ETNK1 (ethanolamine kinase 1)
- DDX10 (DEAD-box helicase 10)
- SLC38A1 (solute carrier family 38 member 1)
- PTS (6-pyruvoyltetrahydropterin synthase)
- DCN (decorin)
- GRIA2 (glutamate ionotropic receptor AMPA type subunit 2)
- GRWD1 (glutamate rich WD repeat containing 1)
- LGALS3BP (galectin 3 binding protein)
